Organism: Homo sapiens
Source: Harmonizome dataset Tahoe Therapeutics Tahoe 100M Perturbation Atlas
Set type: drug perturbation
Association: gene-drug perturbation associations by differential expression of gene following drug perturbation
Measurement: gene expression by RNA-seq

Increased expression (100):
HSP90B1 NPM1 HSP90AB1 HSPA5 NAMPT MYL6 HMGB2 HSP90AA1 PLOD2 BRD2 TOP2A FAM13A PABPC1 HNRNPA1 HSPA8 RPS3 RPS12 CENPF HNRNPDL SET CTNNB1 DNAJC5 CALM2 RPS2 NAP1L1
GOLGA4 ATP1B1 MATR3 NFKBIZ TMF1 ANXA5 PPP1R15A KDM6A DDIT4 CD55 BZW1 HNRNPC IFRD1 EIF3A MAL2 DIAPH1 TNFRSF10D CENPE RLF TAF1D BNIP3L CKAP5 KHDRBS3 NEK2 SPAG9
RAD21 CCNL1 ECT2 RPL14 BCLAF1 EGLN1 APLP2 SUCO TOP2B RPS6 HILPDA MIER1 NCKAP1 RNF145 RB1CC1 HSPD1 DSPP ATF3 IRS2 NFE2L1 FOS IVNS1ABP POLR2A SKP1 STK17B
C6orf62 PRRC2C CHD1 ANLN CRY1 KTN1 MLF1 RYBP NASP SFPQ RPL7 CDK1 HP1BP3 ATP2B1 HSPA9 MSMO1 PPP1CB ST14 SMC4 RPS7 ADM EEF2 CCDC47 GBE1 CAPZA2

Decreased expression (100):
- GAPDH (glyceraldehyde-3-phosphate dehydrogenase)
- TMSB10 (thymosin beta 10)
- ITGA2 (integrin subunit alpha 2)
- PTMA (prothymosin alpha)
- ACTG1 (actin gamma 1)
- LPP (LIM domain containing preferred translocation partner in lipoma)
- FTL (ferritin light chain)
- RPL35A (ribosomal protein L35a)
- KRT7 (keratin 7)
- EXT1 (exostosin glycosyltransferase 1)
- FN1 (fibronectin 1)
- IFI27 (interferon alpha inducible protein 27)
- FBXO32 (F-box protein 32)
- S100A6 (S100 calcium binding protein A6)
- MYO6 (myosin VI)
- POTEF (POTE ankyrin domain family member F)
- GNAS (GNAS complex locus)
- S100A10 (S100 calcium binding protein A10)
- TPM4 (tropomyosin 4)
- UBC (ubiquitin C)
- CCND1 (cyclin D1)
- YWHAZ (tyrosine 3-monooxygenase/tryptophan 5-monooxygenase activation protein zeta)
- UBE2H (ubiquitin conjugating enzyme E2 H)
- ERBIN (erbb2 interacting protein)
- P4HA1 (prolyl 4-hydroxylase subunit alpha 1)
- AHNAK (AHNAK nucleoprotein)
- HSPB1 (heat shock protein family B (small) member 1)
- RALGPS2 (Ral GEF with PH domain and SH3 binding motif 2)
- TRIO (trio Rho guanine nucleotide exchange factor)
- RPL8 (ribosomal protein L8)
- LIMCH1 (LIM and calponin homology domains 1)
- HLA-B (major histocompatibility complex, class I, B)
- FNDC3B (fibronectin type III domain containing 3B)
- MDK (midkine)
- WSB1 (WD repeat and SOCS box containing 1)
- PKM (pyruvate kinase M1/2)
- SMURF1 (SMAD specific E3 ubiquitin protein ligase 1)
- RPLP1 (ribosomal protein lateral stalk subunit P1)
- IFI6 (interferon alpha inducible protein 6)
- CSTB (cystatin B)
- KRT8 (keratin 8)
- RPS23 (ribosomal protein S23)
- SOX4 (SRY-box transcription factor 4)
- HMGA1 (high mobility group AT-hook 1)
- MAP1B (microtubule associated protein 1B)
- FTH1 (ferritin heavy chain 1)
- F3 (coagulation factor III, tissue factor)
- NPEPPS (aminopeptidase puromycin sensitive)
- LOC112694756 (uncharaterized LOC112694756)
- KRT18 (keratin 18)
- PDLIM5 (PDZ and LIM domain 5)
- IFI16 (interferon gamma inducible protein 16)
- GNB1 (G protein subunit beta 1)
- LDHA (lactate dehydrogenase A)
- PGK1 (phosphoglycerate kinase 1)
- FAM3C (FAM3 metabolism regulating signaling molecule C)
- LAMB3 (laminin subunit beta 3)
- LY6E (lymphocyte antigen 6 family member E)
- IFITM3 (interferon induced transmembrane protein 3)
- PLEC (plectin)
- LMO7 (LIM domain 7)
- SMURF2 (SMAD specific E3 ubiquitin protein ligase 2)
- ISG15 (ISG15 ubiquitin like modifier)
- IGFBP3 (insulin like growth factor binding protein 3)
- P4HB (prolyl 4-hydroxylase subunit beta)
- PARP14 (poly(ADP-ribose) polymerase family member 14)
- MAP3K13 (mitogen-activated protein kinase kinase kinase 13)
- WASF2 (WASP family member 2)
- AP3B1 (adaptor related protein complex 3 subunit beta 1)
- PPDPF (pancreatic progenitor cell differentiation and proliferation factor)
- CD2AP (CD2 associated protein)
- LMNA (lamin A/C)
- HLA-A (major histocompatibility complex, class I, A)
- VEGFA (vascular endothelial growth factor A)
- TMEM165 (transmembrane protein 165)
- GRB10 (growth factor receptor bound protein 10)
- LGALS3 (galectin 3)
- MICAL3 (microtubule associated monooxygenase, calponin and LIM domain containing 3)
- ZFP36L1 (ZFP36 like 1 zinc finger CCCH-type)
- ZSWIM6 (zinc finger SWIM-type containing 6)
- TMEM123 (transmembrane protein 123)
- KRT19 (keratin 19)
- ERO1A (endoplasmic reticulum oxidoreductase 1 alpha)
- ITCH (itchy E3 ubiquitin protein ligase)
- S100A9 (S100 calcium binding protein A9)
- ARID4B (AT-rich interaction domain 4B)
- FBXO34 (F-box protein 34)
- DSG2 (desmoglein 2)
- PTPN12 (protein tyrosine phosphatase non-receptor type 12)
- RPL34 (ribosomal protein L34)
- RASAL2 (RAS protein activator like 2)
- RRBP1 (ribosome binding protein 1)
- ITGA3 (integrin subunit alpha 3)
- BASP1 (brain abundant membrane attached signal protein 1)
- RAB7A (RAB7A, member RAS oncogene family)
- EPCAM (epithelial cell adhesion molecule)
- TM4SF1 (transmembrane 4 L six family member 1)
- TPT1 (tumor protein, translationally-controlled 1)
- TANC2 (tetratricopeptide repeat, ankyrin repeat and coiled-coil containing 2)
- KDM5B (lysine demethylase 5B)

Gene list: Triclosan_NCI-H2347
Triclosan perturbation in NCI-H2347 cell line (Tahoe Therapeutics)
